5-BDBD
Homo sapiens, Enrichr library LINCS L1000 Chem Pert Consensus Sigs

Set type: genes differentially expressed after treatment with a drug or compound
Resource: https://maayanlab.cloud/sigcom-lincs/#/Download

Up-regulated or higher (249):
TNIP1 S100A7 PDE4DIP NMB PGGHG BTG1 SNAP25 VCAN RRAD TRAF3IP2 PI3 KRT16 KLF10 SLC7A1 EIF4A3 CA2 FHL1 TFPI2 SFN HACD1 ITGA7 IVL STOM HMOX1 KRT1
FST TCN1 DYNC1LI2 BTG2 CNBP SLURP1 TUBB2A SPINK1 BASP1 PDZK1IP1 YBX3 ACTN1 BMP2 LY6D CLC USP10 LAPTM4B SCG5 CDA CXCR4 FERMT1 HSPA6 CXCL2 SMAD7 TBX3
RGS20 LCN2 KRT15 SIK1 JMJD6 CTSG CXCL5 IL6R SERPINB1 CYP1B1 PRTN3 DSP KAZN PAK1 KCNJ16 LIPG DHDDS SPRR2B GLA SELENOP EPB41L3 BRD4 MARCKS AGT SERPINB7
DSTN SOWAHC AQP3 HAL CHST7 EIF3F SAT1 CRYAB FBLN2 DHRS9 KRT5 ARC GPC3 DMD CXCL1 DEFB4A RPS5 CRISPLD2 KLK7 KLHL21 TNC DSG1 PRG2 MET PTHLH
TM4SF1 HSPB8 CXCL14 MCAM PRNP ITM2A AFP LAMB3 ACTA1 C5AR1 THBS4 MGLL SCGB2A2 KRT6A KRT17 DNMT3B AKR1B10 TIMP3 NAMPT RBM47 SLC2A3 ACKR3 EDNRB AMDHD2 S100P
ABCG2 ID1 CLEC3B RTN4 SIRT3 TLR4 FBXO2 PLIN2 ZFAND5 SERPINB3 RCBTB2 CDH1 TJP2 APOA2 CASP10 IFRD2 KLK5 KRT6B AZU1 AKR1C2 NR3C1 TKT COG2 CSNK1A1 TNFAIP6
MAFB CLCA2 CCND2 RASA4 CDKN1A PER3 LAMC2 ACTC1 DSG3 FCGBP RORA LYPD3 DACH1 SIK3 CALML3 MMP3 ENAH C2CD2 PPP1R15A BRD2 MAP7D1 CXCL3 TNFRSF17 IGFBP3 NID1
SULT1A2 PGBD5 CES1 SCAND1 ATP6V0D1 SERPINB2 BTG3 LRP4 AKR1C1 NSDHL CD74 HBEGF RUNX1T1 RAB38 HSPA1A INAVA PGAM1 KRT14 SLPI AKR1C3 GPM6B SMC1A PCNA GPX3 MAST4
CYB5R1 ABCB1 ID4 ZFP36L2 FHOD3 PUF60 MMP10 DDX21 CXCL8 CLTB CRCT1 TRIP6 ATP1A2 S100A9 SPRR1B EMP3 KLF6 S100A12 HSPB7 RRP12 SALL1 SQSTM1 IER5 FKBP11 CIDEC
NINJ1 SIRPA VAMP8 COL17A1 QPCT IL36G IL1RN SORBS1 CXADR POU2AF1 GPC4 SNRPB PTPRD BIN1 POR TNFRSF25 MS4A3 ELK3 ALDH1A1 MXI1 SPRR1A MSX1 FABP7 CCNB1

Down-regulated or lower (246):
ABHD10, ACAA1, ACP5, AGR2, AKAP11, AKR7A2, ALCAM, ALDH5A1, ALOX15B, ALOX5, AMIGO2, ANGPT1, AOPEP, APBB2, ARHGAP29, ARHGAP5, ARL4A, ARNT2, ASAP2, ASNS, ASS1, ATP5F1E, ATRX, BANK1, BBOF1,
BCHE, BCL3, BEX3, BICD1, BTBD1, C1QA, C1QB, CAND1, CASP2, CCN1, CCN2, CD163, CD1A, CD1E, CD9, CDH11, CDKAL1, CDKN3, CEMIP, CEP70, CFTR, CHAC1, CHI3L1, CHRNA3, CHST1,
CLGN, CNN3, COCH, COL10A1, COL3A1, CTSH, CXCL10, DBI, DCN, DHRS2, DKK1, DLC1, DOCK4, DPY19L4, DPYD, DYNLT1, EFEMP1, EHF, EIF2S3, ESR1, ESRP1, ETHE1, EXPH5, F13A1, FABP4,
FAM111A, FASTKD3, FBXO21, FCN3, FGFR2, FGL1, FKBP1B, FOXA1, FXYD3, G3BP1, GALNT12, GALNT7, GCH1, GPNMB, GREM1, GSTM3, GTF2H5, GZMA, HNRNPL, HOXA10, HOXB7, HOXC10, HOXC6, HPGD, HSD17B6,
IDO1, IFI6, IFIT5, IFT57, IGF2BP3, IGFBP2, IQGAP1, ITGA4, ITGAE, ITGB1BP1, KDM5D, KLK11, KRR1, KRT19, LAMA4, LAMP3, LRRC37A3, LRRK1, LSM5, LUM, LY75, LY96, MAGEA12, MAGEA3, MAGEA6,
MARCO, MBOAT2, MCTS1, MECOM, MEIS2, MGAT2, MICAL2, MID1IP1, MLPH, MME, MMP11, MORC4, MPC1, MRPL40, MYB, MYBL1, MYCN, MYRF, NDUFB5, NECTIN3, NFAT5, NFATC3, NMU, NNMT, NOX4,
NPIPB3, NPY, NR2F1, OGT, PAFAH1B1, PAPSS2, PCP4, PDGFC, PDIA4, PDP1, PEG10, PHC3, PIN1, PIN4, PLA1A, PLCB1, PLEKHM1, PODXL, PPM1H, PPP1R13B, PPP1R3C, PPP3CA, PRAME, PRKAR2B, PRKCA,
PRKCI, PROM1, PRR15L, PSMD5, PTGIS, PTPRC, RAB8A, RAPGEF5, RBM15B, RCN2, RDH14, RGCC, RGS2, RGS4, RPS6KA2, RWDD1, SCARB2, SCUBE2, SH3YL1, SHB, SHMT2, SIM2, SINHCAF, SKP2, SLC12A2,
SLC14A1, SLC1A5, SLC35A3, SLC44A4, SLCO1B3, SMURF2, SPAG4, SRGN, SSR3, ST6GALNAC5, STK39, SULF1, SUPV3L1, SUSD4, SYCP2, SYT1, TAX1BP3, TBC1D9, TBK1, TDO2, TFF3, TFRC, TGM2, THBS2, TIMM9,
TMEM158, TMEM176B, TMPRSS4, TMSB15A, TNS3, TPD52L1, TRIB3, TSPYL5, TYROBP, UBA6, UQCR11, UTRN, VCAM1, WT1, XPO7, ZDHHC13, ZFPM2, ZNF124, ZNF32, ZNF443, ZNF652
